CPC006 NCIH1694 6H-fk506-22.2
Homo sapiens, Enrichr library LINCS L1000 Chem Pert

Set type: genes differentially expressed after treatment with a drug or compound
Resource: https://clue.io/

Up-regulated or higher (136):
ABCD3, ABHD2, AKAP7, AMPD2, ANK2, APEH, APMAP, APOB, APOOL, ARID4A, ASAH1, ASMT, ATAD2, ATG3, ATG9A, ATP2B1, ATP6V0A2, ATXN10, B4GALT1, BARD1, BBS4, BCL6, BID, BRAP, BUB1,
C6orf62, CBFA2T2, CCDC92, CCL19, CCND2, CCZ1, CD40, CD86, CDC14B, CDC42, CDKN1C, CENPM, CEP104, CEP135, CGGBP1, CHCHD7, CHD3, CHD4, CLCNKB, CLIC1, CLTA, CNOT7, CPNE6, CREB3L1, CSN1S1,
CTRB2, CUL5, DDAH1, DENND2D, DGCR6L, DSP, EGOT, EIF1AX, EIF2B3, ELK4, ENPP1, ERAP1, ETF1, FAM234B, FOSL1, FTSJ1, GABRP, GFAP, GGT1, GNAI3, GNAS, GNL3L, GOLGA3, GORASP2, GPR153,
GRWD1, GUF1, HDC, HDHD5, HLA-DRA, HNRNPM, HTR1B, HTR3A, HTR5A, HTT, IFNA2, INHBE, ITGB5, ITGB6, JAG1, KCNH1, KRT10, KRT5, LAMA4, MIS18A, MRPL24, NFX1, NR0B1, NUDT21, OR2W1,
OTOF, PDGFRL, PGRMC1, PLK1, POLR3F, PPP1R14D, PTPN22, RAD50, RPL31, SEC61A2, SHTN1, SKA1, SLC38A7, SLC66A2, SMYD3, SNTB2, TAF1A, TBC1D1, TCF7, TG, TMEM132A, TMEM230, TNFRSF25, TOX4, TRIO,
XPNPEP2, ZC3H7B, ZNF132, ZNF783, ZNF787, ZNF79, ZNHIT2, ZNHIT3, ZNHIT6, ZSCAN18, ZSWIM1

Down-regulated or lower (87):
- PPP6R1 (protein phosphatase 6 regulatory subunit 1)
- COPS2 (COP9 signalosome subunit 2)
- DOCK9 (dedicator of cytokinesis 9)
- ITCH (itchy E3 ubiquitin protein ligase)
- CFAP68 (cilia and flagella associated protein 68)
- ATP6V0C (ATPase H+ transporting V0 subunit c)
- PWP1 (PWP1 homolog, endonuclein)
- ATP6V0A1 (ATPase H+ transporting V0 subunit a1)
- ALPG (alkaline phosphatase, germ cell)
- ANKRA2 (ankyrin repeat family A member 2)
- IL17RC (interleukin 17 receptor C)
- JADE2 (jade family PHD finger 2)
- TCF21 (transcription factor 21)
- MICALL1 (MICAL like 1)
- FGA (fibrinogen alpha chain)
- FZD9 (frizzled class receptor 9)
- NRXN2 (neurexin 2)
- CDC23 (cell division cycle 23)
- NGRN (neugrin, neurite outgrowth associated)
- SLC25A13 (solute carrier family 25 member 13)
- TOMM34 (translocase of outer mitochondrial membrane 34)
- RFC2 (replication factor C subunit 2)
- COL4A3 (collagen type IV alpha 3 chain)
- PRKACA (protein kinase cAMP-activated catalytic subunit alpha)
- CRYGC (crystallin gamma C)
- GRIA4 (glutamate ionotropic receptor AMPA type subunit 4)
- DFFB (DNA fragmentation factor subunit beta)
- DPT (dermatopontin)
- KEAP1 (kelch like ECH associated protein 1)
- BGN (biglycan)
- IFT74 (intraflagellar transport 74)
- PLSCR1 (phospholipid scramblase 1)
- FOXM1 (forkhead box M1)
- ATG4A (autophagy related 4A cysteine peptidase)
- ALX3 (ALX homeobox 3)
- HIC2 (HIC ZBTB transcriptional repressor 2)
- MAN2B1 (mannosidase alpha class 2B member 1)
- FCER1G (Fc epsilon receptor Ig)
- ERBB2 (erb-b2 receptor tyrosine kinase 2)
- AJAP1 (adherens junctions associated protein 1)
- TATDN2 (TatD DNase domain containing 2)
- KYAT3 (kynurenine aminotransferase 3)
- CTNND1 (catenin delta 1)
- CYLD (CYLD lysine 63 deubiquitinase)
- ARHGEF2 (Rho/Rac guanine nucleotide exchange factor 2)
- CEP43 (centrosomal protein 43)
- FBXL6 (F-box and leucine rich repeat protein 6)
- LRP10 (LDL receptor related protein 10)
- JAG2 (jagged canonical Notch ligand 2)
- PSME2 (proteasome activator subunit 2)
- GALE (UDP-galactose-4-epimerase)
- TCF3 (transcription factor 3)
- JMJD7 (jumonji domain containing 7)
- AP3S2 (adaptor related protein complex 3 subunit sigma 2)
- INO80B (INO80 complex subunit B)
- RFC5 (replication factor C subunit 5)
- SYTL2 (synaptotagmin like 2)
- BTD (biotinidase)
- EFNB2 (ephrin B2)
- APBB2 (amyloid beta precursor protein binding family B member 2)
- KERA (keratocan)
- CREB1 (cAMP responsive element binding protein 1)
- IFT122 (intraflagellar transport 122)
- FAM53B (family with sequence similarity 53 member B)
- GRB10 (growth factor receptor bound protein 10)
- DMC1 (DNA meiotic recombinase 1)
- ATP6AP2 (ATPase H+ transporting accessory protein 2)
- OSBPL7 (oxysterol binding protein like 7)
- CHST3 (carbohydrate sulfotransferase 3)
- IPO7 (importin 7)
- ARFGAP1 (ARF GTPase activating protein 1)
- KLHL21 (kelch like family member 21)
- RELB (RELB proto-oncogene, NF-kB subunit)
- KIAA0509
- EIF4EBP1 (eukaryotic translation initiation factor 4E binding protein 1)
- CALM1 (calmodulin 1)
- CYP2E1 (cytochrome P450 family 2 subfamily E member 1)
- CCNH (cyclin H)
- PYCR3 (pyrroline-5-carboxylate reductase 3)
- IGF2BP2 (insulin like growth factor 2 mRNA binding protein 2)
- GNRHR (gonadotropin releasing hormone receptor)
- KAT8 (lysine acetyltransferase 8)
- FSD1 (fibronectin type III and SPRY domain containing 1)
- CTSD (cathepsin D)
- CCDC85B (coiled-coil domain containing 85B)
- TNFRSF21 (TNF receptor superfamily member 21)
- CYP4A11 (cytochrome P450 family 4 subfamily A member 11)
